Set: GSE89035 Gcgr-mAb BothGcgr Mm Liver
Species: Homo sapiens
Database: Enrichr library Diabetes Perturbations GEO 2022
Study: GSE89035
Set type: genes differentially expressed in disease samples or models against controls
Resource: https://appyters.maayanlab.cloud/#/Gene_Expression_T2D_Signatures

Up-regulated or higher (167):
PCDH20, TMEM59L, NEB, GLS2, FBXO43, UBE2U, NOXRED1, RAC3, SYT14, LRTM1, NKX1-2, SLC43A1, SLC13A2, ZG16, CHIC1, CRYBB3, PTPRT, VWA5B2, NCALD, IL1RAPL2, IL1RAPL1, PDE4B, A1BG, CYP17A1, OAT,
PPP1R14C, PCDH11X, ANKRD2, ZAP70, PITX3, PLPPR1, SH3GL2, PRSS50, GZMK, EBF3, TCHH, SAA2, NNMT, PTGDR, SLC16A5, ROBO1, RHO, CAMK2N2, CTH, CLDN6, SLC37A1, CELF3, PLCH2, SLC34A2, MYBPC2,
PDE11A, ESRRG, NIPAL1, NYAP2, P2RY4, CAPN11, SORBS3, DIRAS2, CEND1, NR4A1, HPSE2, TMPRSS9, WFDC12, DCT, CXCL5, DNTT, GALNT13, KREMEN2, SLC3A1, LYPD5, TEX38, SLC22A3, MSMP, SERPINA9, SUSD4,
PRELID2, CEACAM20, SACK1F, TREH, POPDC2, CHRM2, LMOD3, ORM2, ATP4A, SDSL, LEPR, TMPRSS13, TTLL9, TBR1, GDPD3, LCN12, TRPM1, CDH18, SLC41A3, INSC, IL12RB2, SULT1E1, UGT1A9, SPINK5, HCRTR2,
CDHR4, SCN10A, MFSD2A, CTCFL, KISS1, PANX2, IQCK, CNTNAP1, PPP1R3G, TMEM266, KCNMB4, TRPV3, LRRC15, GPC1, STXBP5L, TG, UNC5CL, MFAP5, HMCN2, LHPP, PRSS41, ZSCAN30, GABRB2, GZMA, BCL2L14,
SDS, LRRTM3, MIP, ADAM2, ESRRB, LVRN, UMOD, SLC34A1, GRIA4, AGAP2, LAMB3, MMD2, TPTE, TOX, SKIDA1, MTMR7, CD207, TTLL8, CCL3, HS3ST4, MMP16, GCGR, POU3F2, ASIC5, MUC13,
GOT1, CLEC4E, GAL3ST3, CHRNA5, MGARP, IL23A, TFRC, TCF24, GABRR2, HGD, ELOVL3, ASS1, TRPM5, S1PR5, GLDN, HHIPL2, ASB5
